# BB-44-SX65_1uM

Organism: Homo sapiens
Source: Harmonizome dataset NIBR DRUG-seq U2OS MoA Box Gene Expression Profiles
Set type: drug perturbation
Association: gene-drug perturbation associations by differential expression of gene following drug perturbation
Measurement: gene expression by RNA-seq

Dose=1uM, Dactinomycin, Transcription Inhibitors;DNA-Directed RNA Polymerase Inhibitors;RNA synthesis inhbitor targeting POLRMT, CDK9 (Novartis, 457193)

Increased expression (258):
S100A6, CDPF1, GPX1, RPS19, S100A10, TP53I3, RPLP1, RPS27L, S100A2, MT1E, FDXR, NDUFAF8, MT2A, TIMP1, ELOB, MIMS2, GSTP1, BAX, NME1, C19orf33, COX6A1, RPS10, SERF2, FRMD6, TRIP6,
NNMT, PARD6G, RPLP2, UQCR11, OST4, FAU, UBC, SUGCT, IFI27L2, YBX3, RPL38, RPL37, LAMTOR4, RPL19, CD63, TMA7, RPS13, NDUFB9, PHLDA3, POLR2L, COX14, PHPT1, S100A11, PAGE2B, PMEPA1,
RPL15, CCDC142, SELENOM, ATP5MG, C5orf46, BCL2L1, RSL24D1, OCIAD2, CMBL, MRPL52, EI24, MYEOV, COX6B1, KRT17, NDUFS5, UQCRQ, ISG15, NDUFB2, CCND2, NECTIN4, NME1-NME2, NINJ1, ATP5MF, NDUFB4, RPS21,
ISCU, GLS2, RPS18, CIAO2B, SERPINE1, MYL12B, NTPCR, ESM1, NDUFC2, GRHL3, UQCRH, HRNR, RPL27, ATP5F1E, GDF15, NDUFA13, ATOX1, ROMO1, GLRX, COX5B, ITM2C, BLVRB, TSTD1, SHC1, DPM3,
RHOC, LCE1E, BOLA2B, MRPL41, UBB, TXNDC17, SH3BGRL3, NDUFS6, SSR3, RPL35, CYFIP2, AEN, ALOX5, SERTAD1, RPS27A, CCN2, COXFA4, MRPL13, ZNHIT1, UBL5, RPSA, SDC4, PFDN5, LGALS1, S100A9,
GSTO1, UQCR10, FBXO22, BEX2, SCAF1, DMAC1, UBA52, MXD4, RPS12, RPL27A, PCLO, MGST3, TUSC2, RPS24, COX7A2, SMIM29, MARVELD1, LRP10, RPL32, HLA-B, TMBIM6, RPL34, CCDC148, RPS3A, PROCR,
NDUFA6, CCL3, NDUFA8, HHATL, CCL4, XAGE1A, PSMB3, CST3, TMSB10, PDCD5, SEC61B, VSTM1, KRTAP2-3, SEC14L2, CD59, TRNP1, FAM86B1, SYTL1, MYL12A, RPL12, TXNL4A, ATP5IF1, SIRT4, RPL9, NENF,
TSLIG3C, COX6C, PSMB4, RPS11, RPS17, AKR1B10, EMC6, POLR2G, TP53INP1, CCND1, HINT1, NDN, SFT2D1, ANXA2, IL32, MRPL36, UROD, CYP4F3, UQCC2, TAF10, SERINC2, CHCHD2, NOP10, NDUFB8, TGM2,
PSMB1, TNFRSF14, RPL28, HSPB8, CUTA, SULF2, CYGB, PAGE2, LPXN, YWHAB, NDUFB11, BLCAP, IGFBP7, RPL35A, IP6K2, COPS9, TPST1, CRYAB, TNFRSF10B, DUSP14, ODAPH, GABARAPL2, LAPTM5, STARD10, NDUFB7,
FAM120C, GPR87, PADI4, RAD51C, TRPV2, GRIN2C, MZT2B, RPS20, SAT2, EVA1A, UFM1, CTTN, HSBP1, GAB3, RNF181, LGALS3, NANS, PPP3CA, MPLKIP, NDUFA11, MAP2K3, USH1C, ATP6V0B, ZMAT3, LAGE3,
COX5A, LGALS7B, FKBP1A, PSMB7, ABTB1, ATP5PF, NDUFA2, SLC48A1

Decreased expression (273):
TUBB, DHRS2, RRM2, CENPM, MCM3, MCM5, UBE2C, HSPA1A, TUBB4B, CDC20, MCM7, TK1, DTYMK, SERPINH1, BIRC5, TEDC2, MXD3, SREBF1, PHGDH, TUBB2B, STMN1, RPL22L1, TACC3, TBCD, SUN2,
SAFB, FEN1, KIFC1, MYBL2, GINS2, CDC45, KIF22, CDCA3, FASN, HNRNPAB, DNAJC5, TUBA3C, SHMT2, PKMYT1, CDT1, POLD1, PRPF19, AURKB, KPNB1, MCM6, GNB1L, RECQL4, HSPA5, TMEM109, SCD,
RAD54L, THOP1, PCLAF, EIF4EBP1, TFDP1, CHD4, KIF2C, POLE, SLC1A5, DNMT1, TUBA1B, RBM14-RBM4, XRCC6, P4HB, TMED9, NONO, CCNE1, RPL3, ARHGEF39, LAS1L, TPX2, INTS1, MTHFD1, FANCA, PAQR4,
CALR, SIVA1, TPI1, NCAPH2, ZWINT, POLA2, SF3B3, PRPF8, ID1, MKI67, KIF18B, HDGFL2, CENPF, MYL6, FXYD6-FXYD2, TMSB4X, HNRNPD, AURKA, SSRP1, TOR1B, KRT75, EWSR1, POC1A, SDF2L1, RALY,
FADS2, LMNB2, CDCA5, TCOF1, CCT7, SLC7A11, SNRPA, LRRC37B, EIF3C, BCL2L12, SUV39H1, HSP90AB1, DNAJC9, RBM3, ASF1B, SND1, PTMA, MRPS34, PSRC1, TBC1D22A, CHTF18, PLK1, DNAJC11, HNRNPDL, MELK,
HAUS8, PYCR1, HAPLN1, ENO1, CDC25B, RPN1, CDCA8, HIRIP3, TRPC4AP, CBX2, CHAF1A, NES, SNRNP70, DDX11, SNRNP200, PIF1, RPL10A, EIF3B, RFC2, EIF2S3, MEPCE, DAG1, CKAP5, MED16, NUP62,
SPG21, PCK2, UBAP2, NUP188, FKBP9, BUB1B, CIRBP, TRAPPC9, EDARADD, DPYSL3, SLC12A7, SMG9, TEDC1, RRP7A, ZNF395, PPM1G, RAB34, EIF5AL1, SRSF2, CDCA4, RANGAP1, SLC1A4, PLOD1, TRIM28, CDC6,
WDR76, KCNJ3, UBTF, METTL26, ACOD1, ARFRP1, SNRPB, MAGED1, MARCKSL1, HJURP, CLSPN, CENPA, AP4M1, HDGF, ILF3, TOP2A, GAS6, FKBP4, PAFAH1B3, MAPK12, UBL4A, TROAP, TECR, NOC4L, ACTN4,
WNT11, CNPY3, TRIM16, TMEM97, NT5C, GTF2IRD1, C1QTNF2, LOC112694756, THOC6, CKAP4, NSD2, MCM4, POLR2E, BOP1, PRR11, MORF4L2, NAGLU, RNPS1, GNA11, ANXA6, SLC25A10, BRCA1, STIP1, CALM3, KANK2,
SLC25A6, CD81, CXCL14, AP1B1, BABAM2, EEF1A2, TCF19, RNASEH2A, NOC2L, COMMD4, ARL2, KIF4A, WDR18, ANP32B, SAPCD2, BCAT2, CBX1, MOV10, TRMU, PLP2, PFKL, RBPJ, GTSE1, INTS11, CD320,
XBP1, ELAVL1, HNRNPA2B1, HAUS4, INTS4, MTFP1, SLC3A2, DHCR7, SHCBP1, CDKN3, NT5DC2, SH3D19, CNDP2, PDZD2, SRSF7, SCARA3, ZNF740, HACD3, RRP1B, VKORC1, IMPA2, HDLBP, CRELD2

Link: https://pubchem.ncbi.nlm.nih.gov/compound/457193
